CPC006 HCT116 6H-as605240-10.0
Homo sapiens, Enrichr library LINCS L1000 Chem Pert

Set type: genes differentially expressed after treatment with a drug or compound
Resource: https://clue.io/

Up-regulated or higher (55):
ACO2, ACOX1, ALDH1A3, ANKRA2, APOC4, APOD, ARID1A, ASF1B, ASGR2, ATXN2L, AURKA, AVIL, BBS4, BEX4, BRCA2, BRD3OS, C1orf56, CACYBP, CAMK2B, CAPN9, CD55, CHRD, CYTH2, DGCR6L, DYNC1LI2,
ELP4, FRS2, G6PC2, GRTP1, HACD3, HNF4A, IL21R, INHBE, ISL1, LINC00574, LOC220594, MAP2K2, MARS1, MTMR7, MYO10, NCR3, NOSIP, NPHP4, NTRK2, NUDT7, OLFML2B, OXCT1, PKIG, POLE3, PTPRF,
SCYL3, SHB, SMYD3, ZNF10, ZNHIT2

Down-regulated or lower (72):
GABBR2 GTF3C2 DBP KDM5B HDAC6 GNG12 GRM2 AHCYL2 AMACR CEACAM1 GNAT1 IGFBP6 DTNA BHLHE40 ARRB2 CASKIN2 GAP43 KDELR2 EP400 HAVCR1 HTR5A PIGH ALX3 AKR1B1 DDIT4
RXYLT1 JMJD6 EPCIP ZNF148 NIPSNAP1 IPO9 APOC1 DPM3 WNT6 LRRC15 ALG12 RAC2 FAM153A INPP1 PRAF2 BHLHE41 SESN1 STK38 C8orf44 EFHD1 YJU2 FAM149B1 JPT2 HCG4 PPP1CA
SMNDC1 DTNB ATP6V1C1 RUVBL1 EPB41L3 GPATCH1 FDFT1 ADAM23 RBM6 KXD1 CCL5 AQP1 CA4 ARHGEF15 CCR9 CARMIL1 ATP5F1D EHMT1 UBE2C HFE SEC22B EN1
